# AZD-7648_HT-29

Organism: Homo sapiens
Source: Harmonizome dataset Tahoe Therapeutics Tahoe 100M Perturbation Atlas
Set type: drug perturbation
Association: gene-drug perturbation associations by differential expression of gene following drug perturbation
Measurement: gene expression by RNA-seq

AZD-7648 perturbation in HT-29 cell line (Tahoe Therapeutics)

Increased expression (100):
- LMO7 (LIM domain 7)
- RPS3 (ribosomal protein S3)
- RPS6 (ribosomal protein S6)
- LOC102724023 (glutamine amidotransferase class 1 domain containing 3B)
- HSP90AB1 (heat shock protein 90 alpha family class B member 1)
- RPS19 (ribosomal protein S19)
- RPL18 (ribosomal protein L18)
- ROCK2 (Rho associated coiled-coil containing protein kinase 2)
- FAT1 (FAT atypical cadherin 1)
- EXT1 (exostosin glycosyltransferase 1)
- SPTBN1 (spectrin beta, non-erythrocytic 1)
- TMEM123 (transmembrane protein 123)
- IGF2BP2 (insulin like growth factor 2 mRNA binding protein 2)
- HSP90B1 (heat shock protein 90 beta family member 1)
- NFE2L2 (NFE2 like bZIP transcription factor 2)
- HNRNPA2B1 (heterogeneous nuclear ribonucleoprotein A2/B1)
- PTMA (prothymosin alpha)
- ARHGAP29 (Rho GTPase activating protein 29)
- PLK2 (polo like kinase 2)
- PABPC1 (poly(A) binding protein cytoplasmic 1)
- SMAD3 (SMAD family member 3)
- SPATS2L (spermatogenesis associated serine rich 2 like)
- PELI1 (pellino E3 ubiquitin protein ligase 1)
- ADGRF1 (adhesion G protein-coupled receptor F1)
- PPP1R15A (protein phosphatase 1 regulatory subunit 15A)
- NCEH1 (neutral cholesterol ester hydrolase 1)
- HSP90AA1 (heat shock protein 90 alpha family class A member 1)
- TLE4 (TLE family member 4, transcriptional corepressor)
- EXPH5 (exophilin 5)
- NPM1 (nucleophosmin 1)
- ATP2B1 (ATPase plasma membrane Ca2+ transporting 1)
- EIF3A (eukaryotic translation initiation factor 3 subunit A)
- TIPARP (TCDD inducible poly(ADP-ribose) polymerase)
- DST (dystonin)
- TMSB10 (thymosin beta 10)
- RPL23 (ribosomal protein L23)
- PITPNC1 (phosphatidylinositol transfer protein cytoplasmic 1)
- EIF4G2 (eukaryotic translation initiation factor 4 gamma 2)
- RPS8 (ribosomal protein S8)
- DPP4 (dipeptidyl peptidase 4)
- TJP1 (tight junction protein 1)
- AFF1 (ALF transcription elongation factor 1)
- LMNA (lamin A/C)
- MYOF (myoferlin)
- ERRFI1 (ERBB receptor feedback inhibitor 1)
- OSBPL10 (oxysterol binding protein like 10)
- SGMS2 (sphingomyelin synthase 2)
- APLP2 (amyloid beta precursor like protein 2)
- SERPINA1 (serpin family A member 1)
- GOLGA4 (golgin A4)
- SET (SET nuclear proto-oncogene)
- CCNYL1 (cyclin Y like 1)
- PDLIM5 (PDZ and LIM domain 5)
- EPCAM (epithelial cell adhesion molecule)
- SRRM2 (serine/arginine repetitive matrix 2)
- EEPD1 (endonuclease/exonuclease/phosphatase family domain containing 1)
- FLNB (filamin B)
- ABTB2 (ankyrin repeat and BTB domain containing 2)
- RPS2 (ribosomal protein S2)
- GOLGB1 (golgin B1)
- YBX1 (Y-box binding protein 1)
- MYZAP (myocardial zonula adherens protein)
- HNRNPA1 (heterogeneous nuclear ribonucleoprotein A1)
- ARHGAP42 (Rho GTPase activating protein 42)
- ATXN1 (ataxin 1)
- KIF5B (kinesin family member 5B)
- GOLM1 (golgi membrane protein 1)
- AP2B1 (adaptor related protein complex 2 subunit beta 1)
- PRRC2C (proline rich coiled-coil 2C)
- HSD17B2 (hydroxysteroid 17-beta dehydrogenase 2)
- EEF1G (eukaryotic translation elongation factor 1 gamma)
- DNAJC5 (DnaJ heat shock protein family (Hsp40) member C5)
- LGR4 (leucine rich repeat containing G protein-coupled receptor 4)
- SORL1 (sortilin related receptor 1)
- HYOU1 (hypoxia up-regulated 1)
- MEF2A (myocyte enhancer factor 2A)
- CBX3 (chromobox 3)
- RPL5 (ribosomal protein L5)
- PDE10A (phosphodiesterase 10A)
- SOX9 (SRY-box transcription factor 9)
- KLF5 (KLF transcription factor 5)
- HSPA8 (heat shock protein family A (Hsp70) member 8)
- FAM107B (family with sequence similarity 107 member B)
- NAP1L1 (nucleosome assembly protein 1 like 1)
- MLLT3 (MLLT3 super elongation complex subunit)
- ANXA11 (annexin A11)
- PRPF40A (pre-mRNA processing factor 40A)
- HIVEP2 (HIVEP zinc finger 2)
- SLC2A1 (solute carrier family 2 member 1)
- RPLP2 (ribosomal protein lateral stalk subunit P2)
- TRIP12 (thyroid hormone receptor interactor 12)
- FOSB (FosB proto-oncogene, AP-1 transcription factor subunit)
- PRKDC (protein kinase, DNA-activated, catalytic subunit)
- MYH9 (myosin heavy chain 9)
- RPL7 (ribosomal protein L7)
- KTN1 (kinectin 1)
- ZFP36 (ZFP36 zinc finger CCCH-type)
- SIK3 (SIK family kinase 3)
- ATAD2 (ATPase family AAA domain containing 2)
- RPL19 (ribosomal protein L19)

Decreased expression (100):
- MYH14 (myosin heavy chain 14)
- FTH1 (ferritin heavy chain 1)
- TPT1 (tumor protein, translationally-controlled 1)
- CD55 (CD55 molecule (Cromer blood group))
- NDRG1 (N-myc downstream regulated 1)
- SAMD12 (sterile alpha motif domain containing 12)
- RNF213 (ring finger protein 213)
- SLC45A4 (solute carrier family 45 member 4)
- LAMA4 (laminin subunit alpha 4)
- ANXA2 (annexin A2)
- ITPKC (inositol-trisphosphate 3-kinase C)
- FRY (FRY microtubule binding protein)
- CYP3A5 (cytochrome P450 family 3 subfamily A member 5)
- FOXO3 (forkhead box O3)
- AGAP1 (ArfGAP with GTPase domain, ankyrin repeat and PH domain 1)
- DIAPH2 (diaphanous related formin 2)
- GCNT3 (glucosaminyl (N-acetyl) transferase 3, mucin type)
- ACTG1 (actin gamma 1)
- GMDS (GDP-mannose 4,6-dehydratase)
- NECTIN2 (nectin cell adhesion molecule 2)
- GAPDH (glyceraldehyde-3-phosphate dehydrogenase)
- PLAUR (plasminogen activator, urokinase receptor)
- ZBTB20 (zinc finger and BTB domain containing 20)
- MUC5AC (mucin 5AC, oligomeric mucus/gel-forming)
- NAALADL2 (N-acetylated alpha-linked acidic dipeptidase like 2)
- NPC1 (NPC intracellular cholesterol transporter 1)
- FTL (ferritin light chain)
- ZMYND8 (zinc finger MYND-type containing 8)
- TNFRSF10B (TNF receptor superfamily member 10b)
- SNTB1 (syntrophin beta 1)
- KRT19 (keratin 19)
- ACTN4 (actinin alpha 4)
- USP54 (ubiquitin specific peptidase 54)
- LYZ (lysozyme)
- VCL (vinculin)
- BAIAP2L1 (BAR/IMD domain containing adaptor protein 2 like 1)
- SQSTM1 (sequestosome 1)
- HKDC1 (hexokinase domain containing 1)
- SEMA4B (semaphorin 4B)
- DGKH (diacylglycerol kinase eta)
- JUN (Jun proto-oncogene, AP-1 transcription factor subunit)
- CYP1A1 (cytochrome P450 family 1 subfamily A member 1)
- RPS24 (ribosomal protein S24)
- ERO1A (endoplasmic reticulum oxidoreductase 1 alpha)
- ERN1 (endoplasmic reticulum to nucleus signaling 1)
- RDH13 (retinol dehydrogenase 13)
- PRELID2 (PRELI domain containing 2)
- MECOM (MDS1 and EVI1 complex locus)
- HMGCS1 (3-hydroxy-3-methylglutaryl-CoA synthase 1)
- LGALS4 (galectin 4)
- RBM47 (RNA binding motif protein 47)
- EGR1 (early growth response 1)
- MAML3 (mastermind like transcriptional coactivator 3)
- MMP7 (matrix metallopeptidase 7)
- NFKBIZ (NFKB inhibitor zeta)
- KRT20 (keratin 20)
- S100A6 (S100 calcium binding protein A6)
- SDC4 (syndecan 4)
- MCL1 (MCL1 apoptosis regulator, BCL2 family member)
- GSN (gelsolin)
- GFPT1 (glutamine--fructose-6-phosphate transaminase 1)
- GNGT1 (G protein subunit gamma transducin 1)
- FARP1 (FERM, ARH/RhoGEF and pleckstrin domain protein 1)
- TM4SF4 (transmembrane 4 L six family member 4)
- ID1 (inhibitor of DNA binding 1)
- NT5C2 (5'-nucleotidase, cytosolic II)
- MUC13 (mucin 13, cell surface associated)
- GNPDA1 (glucosamine-6-phosphate deaminase 1)
- WARS1 (tryptophanyl-tRNA synthetase 1)
- B4GALT5 (beta-1,4-galactosyltransferase 5)
- PPARD (peroxisome proliferator activated receptor delta)
- MBD5 (methyl-CpG binding domain protein 5)
- ASNS (asparagine synthetase (glutamine-hydrolyzing))
- ST14 (ST14 transmembrane serine protease matriptase)
- CCNY (cyclin Y)
- DDIT3 (DNA damage inducible transcript 3)
- N4BP2L2 (NEDD4 binding protein 2 like 2)
- WASF2 (WASP family member 2)
- KLF3 (KLF transcription factor 3)
- AGR2 (anterior gradient 2, protein disulphide isomerase family member)
- ACACA (acetyl-CoA carboxylase alpha)
- STK24 (serine/threonine kinase 24)
- INSIG1 (insulin induced gene 1)
- PCED1B (PC-esterase domain containing 1B)
- NIBAN2 (niban apoptosis regulator 2)
- TRIB1 (tribbles pseudokinase 1)
- CDK19 (cyclin dependent kinase 19)
- CD2AP (CD2 associated protein)
- PYGB (glycogen phosphorylase B)
- ACSL3 (acyl-CoA synthetase long chain family member 3)
- EXOC4 (exocyst complex component 4)
- SCD (stearoyl-CoA desaturase)
- C6orf132 (chromosome 6 open reading frame 132)
- GAREM1 (GRB2 associated regulator of MAPK1 subtype 1)
- ADIPOR2 (adiponectin receptor 2)
- ATP2B4 (ATPase plasma membrane Ca2+ transporting 4)
- TRPS1 (transcriptional repressor GATA binding 1)
- PERP (p53 apoptosis effector related to PMP22)
- CTSD (cathepsin D)
- CD82 (CD82 molecule)
